Organism: Homo sapiens
Source: Enrichr library FANTOM6 lncRNA KD DEGs
Set type: genes differentially expressed after knockdown, knockout, mutation or overexpression of the named gene
Resource: https://fantom.gsc.riken.jp/6/

Down-regulated or lower (16):
- ADAM19 (ADAM metallopeptidase domain 19)
- ARL10 (ARF like GTPase 10)
- DRG1 (developmentally regulated GTP binding protein 1)
- GPR176 (G protein-coupled receptor 176)
- MRPS35 (mitochondrial ribosomal protein S35)
- NSD3 (nuclear receptor binding SET domain protein 3)
- OLA1 (Obg like ATPase 1)
- RNF213 (ring finger protein 213)
- RNLS (renalase, FAD dependent amine oxidase)
- SLC39A11 (solute carrier family 39 member 11)
- SMARCA2 (SWI/SNF related BAF chromatin remodeling complex subunit ATPase 2)
- STAM2 (signal transducing adaptor molecule 2)
- SUCLG1 (succinate-CoA ligase GDP/ADP-forming subunit alpha)
- THOC3 (THO complex subunit 3)
- WDR90 (WD repeat domain 90)
- ZFHX3-AS1 (ZFHX3 antisense RNA 1)

Set: RP11-10K16.1-ASO_G0245213_AD_04-DEGs
